Organism: Homo sapiens
Source: Harmonizome dataset NIBR DRUG-seq U2OS MoA Box Gene Expression Profiles
Set type: drug perturbation
Association: gene-drug perturbation associations by differential expression of gene following drug perturbation
Measurement: gene expression by RNA-seq

Increased expression (1):
- MMP1 (matrix metallopeptidase 1)

Gene set: AC-14-FX35_0.1uM
Dose=0.1uM, N-Ethyl-2-[(6-methoxy-3-pyridinyl)[(2-methylphenyl)sulfonyl]amino]-N-(3-pyridinylmethyl)acetamide, Orexin OX-2 Antagonists targeting HCRTR2 (Novartis, 9981404)
Link: https://pubchem.ncbi.nlm.nih.gov/compound/9981404
